Set: CPC006 SW620 6H-apo866-0.31
Species: Homo sapiens
Database: Enrichr library LINCS L1000 Chem Pert
Set type: genes differentially expressed after treatment with a drug or compound
Resource: https://clue.io/

Up-regulated or higher (43):
AAK1 ACOX3 ANXA2P1 ANXA2P2 ARHGAP12 ARID1A ASRGL1 BAP1 BZW1 CASP10 CCDC91 CCR9 CD8B CDC45 CEMIP2 CENPM COG7 DNTTIP2 EBP EFCAB11 EIF1AX EIF4B EPAS1 GDI2 GOLGB1
H2BC8 H4C4 LDAH LHCGR MAP4K5 MRPL24 NMT1 NQO2 NRTN NUBPL OGT PPP1R14B PREPL RAI14 REEP5 WWC2 XK ZNF329

Down-regulated or lower (25):
- AIMP2 (aminoacyl tRNA synthetase complex interacting multifunctional protein 2)
- ANAPC5 (anaphase promoting complex subunit 5)
- APOC4 (apolipoprotein C4)
- ASGR2 (asialoglycoprotein receptor 2)
- ASPH (aspartate beta-hydroxylase)
- BAZ1B (bromodomain adjacent to zinc finger domain 1B)
- BRCA2 (BRCA2 DNA repair associated)
- BUB1 (BUB1 mitotic checkpoint serine/threonine kinase)
- CACNA1I (calcium voltage-gated channel subunit alpha1 I)
- CALCRL (calcitonin receptor like receptor)
- CD40 (CD40 molecule)
- CEP97 (centrosomal protein 97)
- CLDN7 (claudin 7)
- COL4A3 (collagen type IV alpha 3 chain)
- CYP1A2 (cytochrome P450 family 1 subfamily A member 2)
- DNAJB5 (DnaJ heat shock protein family (Hsp40) member B5)
- DR1 (down-regulator of transcription 1)
- EIF4E (eukaryotic translation initiation factor 4E)
- FGA (fibrinogen alpha chain)
- FTSJ1 (FtsJ RNA 2'-O-methyltransferase 1)
- HHLA1 (HHLA1 neighbor of OC90)
- ITIH4 (inter-alpha-trypsin inhibitor heavy chain 4)
- NOX1 (NADPH oxidase 1)
- PCLAF (PCNA clamp associated factor)
- PRPF18 (pre-mRNA processing factor 18)
